Gene list: Acrylamide
Species: Homo sapiens
Database: Enrichr library LINCS L1000 Chem Pert Consensus Sigs
Set type: genes differentially expressed after treatment with a drug or compound
Resource: https://maayanlab.cloud/sigcom-lincs/#/Download

Up-regulated or higher (248):
ABHD2 ACAT1 ACSL1 ADGRF5 ADO AIDA AKR1C2 ALDH2 ANGPT1 ANK3 ANOS1 ANXA6 AOPEP AQP3 ARHGAP32 ARHGDIB ARL3 ASPN ATP5MC2 ATP6V0A4 BAG1 BEX1 BGN BHMT BICD2
BID BMP7 BPIFA1 CA12 CAPN6 CAPRIN1 CAST CCL22 CCNA1 CD9 CD93 CDH16 CEACAM5 CEACAM6 CES1 CHGB CIAPIN1 COPS7A CRMP1 CSNK1A1 CTSE CTSK CTSZ CXCL14 CYCS
CYP4B1 DBI DDX10 DEFB1 DLD DLST DNAJC7 DSC3 E2F2 ECPAS EEF1A2 EHD3 EMP2 ENTPD3 FABP4 FAM13A FBP1 FCN3 FERMT1 FGFR3 FGFR4 FILIP1L FIS1 FKBP10 FKBP5
FMO2 FOXN3 FXYD3 GADD45B GDI2 GNAS GPI GPNMB GRB14 GSTT1 GULP1 HDAC6 HEBP2 HIP1 HLA-DQA1 HMGB1 HOPX HOXC10 HOXC6 HS3ST2 HSBP1 ICA1 ID1 ID2 ID3
IDH2 IGFBP4 IL1RN INSR IVL IVNS1ABP JAK1 KRT13 KRT19 LAMP5 LAPTM5 LIG1 LIMCH1 LPL LTA4H LY6D LYPD3 MAFB MAGEA3 MAGEA6 MAL MAOA MCCC1 MGP MICAL1
MKI67 MMP12 MMP7 MPZL2 MSLN MSMB MUC4 MUC5B NCOR2 NDRG2 NEBL NEFM NELL2 NEMP1 NMNAT2 NRN1 NSG2 NUAK1 NUP85 OAS1 OSTF1 PALLD PAPSS2 PARD3 PCDH9
PCMTD2 PGD PIK3IP1 PKIA PLAAT3 PLBD1 PLEKHA1 PLK1 PLLP PLN PLTP PODXL POSTN PPARG PPFIBP2 PPP3CA PRKCA PRODH PRR15L PRRG4 PSCA PVALB RAB25 RARRES2 RBM34
RELB RETREG1 RFTN1 RGCC RGS4 RGS5 RHCG S100A10 S100A11 S100P SCG3 SCGB1A1 SCNN1A SCNN1B SDC2 SEMA3C SEMA5A SEPHS1 SERINC5 SERPINB4 SLC17A9 SLPI SNAP25 SNX7 SPARC
SPINK1 SPINK5 SPOCK2 SPRR1A SPRR1B SPRR2B SPRR3 ST14 STEAP3 SULF1 SYNE2 SYT1 TACC2 TACSTD2 TBC1D1 TCN1 TESC TGM2 THBD THEMIS2 TJP2 TMEM243 TMEM255A TNS1 TOB1
TOMM20 TP53I3 TP63 TPPP3 TRIM29 TRPM4 TSC22D3 TSPAN1 TSPAN8 UMOD UPK3B UQCRH VAMP8 VSNL1 WASHC4 WNT4 XPO7 YME1L1 ZBTB16 ZIC1 ZMIZ1 ZNF185 ZNF423

Down-regulated or lower (244):
AADAC, ABAT, ABL1, ACAA1, ACSL4, ACTN1, ADA, ADAMDEC1, AGAP1, AGTR1, AHR, AHSG, AK4, AKR1B1, AKR1C3, AMIGO2, ANKRD27, ANPEP, APOA1, APOB, APOBEC3G, APOC3, ASNS, ASPH, ATP2B1,
AZGP1, BAG2, BEX3, C1S, CAMK2N1, CASP10, CASP2, CASP8, CCL19, CCL20, CCL8, CCN3, CCNB2, CCNE1, CD69, CDH17, CDH2, CEBPB, CFB, CFI, CGA, CHAC1, CHI3L1, CHN2, CLEC2B,
CLIC2, CLU, CNN3, COL14A1, COL4A5, CP, CPA3, CPB1, CPS1, CXCL1, CXCL10, CXCL11, CYBRD1, CYP3A4, DAAM2, DCT, DEPTOR, DKK1, DNAJA3, DPP4, DSP, DUSP4, DUSP5, DUSP6, EIF5A,
EPCAM, ERBIN, EREG, FABP1, FBXO11, FHL2, FOLR1, FOSL1, FOXF1, FOXF2, FST, FTH1, FUT8, GATA6, GBP1, GCLM, GDF15, GLRX, GLS, GRAMD2B, GREM1, GSTA1, HHEX, HLA-DQB1, HMG20B,
HMGA2, HMGCS1, HS2ST1, IDO1, IDS, IER3, IFIT5, IFITM1, IGFBP1, IGFBP2, IL13RA2, IL1B, IL6, IQGAP2, ITGA4, JCHAIN, KAT2B, KAZN, KCNJ2, KCNMB1, KLHL23, KLK5, KLRF1, KYNU, LCN2,
LDOC1, LEF1, LGALS1, LGALS2, LGALS3BP, LIF, LRIG1, LSM5, MAMLD1, MCFD2, MEAF6, MEP1A, MINPP1, MRPS30, MS4A1, MT1E, MT1F, MT1G, MT1H, MYC, NCKAP1, NECTIN3, NEDD4, NMU, NRCAM,
NRIP1, NSG1, OSBPL10, OSMR, P2RY14, PAK1, PCK1, PCP4, PDLIM1, PDLIM4, PEG10, PHLDA1, PKIG, PLAGL1, PLCXD1, PLK2, PLOD2, PLS1, PLXNC1, PMP22, PON2, PROM1, PSPH, PTGS2, PTPRG,
PUF60, PYGB, RBP1, RBPMS, REG1A, REG3A, RELN, RIPOR2, RNF144A, SCAF4, SCGB1D2, SCGB2A1, SCGB2A2, SCRG1, SDC3, SELL, SERPINE2, SFRP1, SI, SLC16A1, SLC26A3, SLC39A14, SLC4A7, SMURF2, SNAI2,
SNX10, SOAT1, SOCS5, SOX17, SOX9, SPRY1, SST, ST18, STC1, STC2, STK26, SUB1, TAC1, TES, TGFBI, TIPARP, TM4SF1, TM4SF20, TMEM267, TMSB15A, TNC, TNFRSF12A, TOX, TPD52, TPSAB1,
TPSB2, TRAPPC3, TRIB3, TSC22D1, TSC22D2, TSPAN13, TSPAN7, UGT2B17, UGT2B28, VEGFC, VTCN1, WT1, WWTR1, XBP1, XCL1, YWHAE, ZBED2, ZBTB10, ZNF91
